CRCGN015_MCF10A.TP53.M_24H:M01
Homo sapiens, Harmonizome dataset Carcinogenome Chemical Perturbation Carcinogenicity Signatures

nitromethane 99.8 um perturbation at 24 h in MCF10A.TP53.M (Carcinogenome)

Set type: small molecule perturbation
Association: gene-small molecule perturbation associations by differential expression of gene following small molecule perturbation
Measurement: gene expression by L1000 assay

Increased expression (45):
- ST3GAL5 (ST3 beta-galactoside alpha-2,3-sialyltransferase 5)
- RRS1 (regulator of ribosome synthesis 1)
- CNRIP1 (cannabinoid receptor interacting protein 1)
- SPAG4 (sperm associated antigen 4)
- ADGRE5 (adhesion G protein-coupled receptor E5)
- PRR7 (proline rich 7, synaptic)
- UBQLN2 (ubiquilin 2)
- MAP7 (microtubule associated protein 7)
- RELB (RELB proto-oncogene, NF-kB subunit)
- PEX11A (peroxisomal biogenesis factor 11 alpha)
- AGR2 (anterior gradient 2, protein disulphide isomerase family member)
- CXCR4 (C-X-C motif chemokine receptor 4)
- SSBP2 (single stranded DNA binding protein 2)
- MAMLD1 (mastermind like domain containing 1)
- SLC37A4 (solute carrier family 37 member 4)
- DPH2 (diphthamide biosynthesis 2)
- DCUN1D4 (defective in cullin neddylation 1 domain containing 4)
- METRN (meteorin, glial cell differentiation regulator)
- CCL2 (C-C motif chemokine ligand 2)
- GATA3 (GATA binding protein 3)
- CASP7 (caspase 7)
- TRAPPC4 (trafficking protein particle complex subunit 4)
- WASF3 (WASP family member 3)
- UBE4A (ubiquitination factor E4A)
- AIFM1 (apoptosis inducing factor mitochondria associated 1)
- PLEKHJ1 (pleckstrin homology domain containing J1)
- PWP2 (PWP2 small subunit processome component)
- SLC36A1 (solute carrier family 36 member 1)
- KAT6A (lysine acetyltransferase 6A)
- EEIG1 (estrogen-induced osteoclastogenesis regulator 1)
- SLC22A5 (solute carrier family 22 member 5)
- MIDEAS (mitotic deacetylase associated SANT domain protein)
- STAT3 (signal transducer and activator of transcription 3)
- KIF4A (kinesin family member 4A)
- GLTP (glycolipid transfer protein)
- MFAP2 (microfibril associated protein 2)
- NAP1L2 (nucleosome assembly protein 1 like 2)
- HPRT1 (hypoxanthine phosphoribosyltransferase 1)
- RABIF (RAB interacting factor)
- ALDH18A1 (aldehyde dehydrogenase 18 family member A1)
- PSMG1 (proteasome assembly chaperone 1)
- TRAT1 (T cell receptor associated transmembrane adaptor 1)
- UBE2G2 (ubiquitin conjugating enzyme E2 G2)
- SHQ1 (SHQ1, H/ACA ribonucleoprotein assembly factor)
- TSPYL1 (TSPY like 1)

Decreased expression (136):
DERA, TOPBP1, TIMM9, NPDC1, FPGS, PSMB8, PARP2, COTL1, PCNA, RNF167, TUBB6, HMG20B, ACOT9, NLRP4, FASTKD5, CD44, APIP, CAB39, CD58, TMEM94, CD320, ARPP19, NBEAL2, SYNPO2, NEIL1,
IL21, ATG3, SCIN, CAPN2, IDH3B, NDUFA7, TRPV6, PGM5, HSPBAP1, ANKRA2, FAN1, PLVAP, GPR19, NECAB2, STX8, CNIH1, CYP2A13, FZD10, CRIPTO3, ACTG2, FOXP3, HAND1, IQCC, CCDC177, CLCNKB,
CYP7A1, CPNE7, TACR2, ENG, LILRA2, ZNF8, PIK3R5, AMZ2, PPP1R17, NUSAP1, PTGFR, CDH5, GDAP1L1, ARAP3, TCAP, HLA-DMB, BCKDHA, SLC15A3, APBB3, PHOX2B, RASGRP3, GREB1L, NPHS1, KIRREL1, CALCOCO1,
SLC35A5, SLC28A1, LIF, MYOC, MYOM1, CNTN2, HSF4, TNFRSF8, ST8SIA4, HHIPL2, OARD1, ZNF358, FAM163A, GFRA2, RAP1A, PACSIN1, SNRK, CLDND1, CRMP1, LRRC2, CD93, BCL2A1, APEX1, ACKR5, CD200,
BARD1, PIH1D1, MMP8, CHRM3, MYO5A, PLEKHG3, AKAP12, GPRIN2, ATG14, TREM2, CD86, UBOX5, STK25, STMN4, VAMP5, WIPI1, ALOX15, LMO2, METTL25B, ZNF133, PPP1R12B, IPO13, MYLK, SLCO1B1, SIGLEC5,
CDH6, TEC, NGB, FLCN, MRPL37, CD81, HNRNPCL1, PECAM1, OMG, COX7A1, CYP4F12
